novobiocin
Homo sapiens, DSigDB

Evidence: expression signature from Connectivity Map microarrays

Down in MCF7 cells (2):
- HMGCS1 (3-hydroxy-3-methylglutaryl-CoA synthase 1)
- IFIT1 (interferon induced protein with tetratricopeptide repeats 1)

Up in PC3 cells (1):
CRCT1

Down in SKMEL5 cells (2):
- NACC2 (NACC family member 2)
- MAP3K4 (mitogen-activated protein kinase kinase kinase 4)

Up in SKMEL5 cells (4):
- HSPA1B (heat shock protein family A (Hsp70) member 1B)
- HSPA1A (heat shock protein family A (Hsp70) member 1A)
- MSMO1 (methylsterol monooxygenase 1)
- CHAC1 (ChaC glutathione specific gamma-glutamylcyclotransferase 1)
